Organism: Homo sapiens
Source: Enrichr library LINCS L1000 Chem Pert
Set type: genes differentially expressed after treatment with a drug or compound
Resource: https://clue.io/

Up-regulated or higher (75):
- SMYD3 (SET and MYND domain containing 3)
- MAPRE3 (microtubule associated protein RP/EB family member 3)
- ZZEF1 (zinc finger ZZ-type and EF-hand domain containing 1)
- ATP6V0E1 (ATPase H+ transporting V0 subunit e1)
- KCNQ2 (potassium voltage-gated channel subfamily Q member 2)
- TBC1D1 (TBC1 domain family member 1)
- ASRGL1 (asparaginase and isoaspartyl peptidase 1)
- ZNF783 (zinc finger protein 783)
- C5 (complement C5)
- C2CD5 (C2 calcium dependent domain containing 5)
- ZSCAN12 (zinc finger and SCAN domain containing 12)
- TNK2 (tyrosine kinase non receptor 2)
- ACTL7A (actin like 7A)
- HSPG2 (heparan sulfate proteoglycan 2)
- MTMR7 (myotubularin related protein 7)
- ADH5 (alcohol dehydrogenase 5 (class III), chi polypeptide)
- CEP104 (centrosomal protein 104)
- CBLL1 (Cbl proto-oncogene like 1)
- APOE (apolipoprotein E)
- SPICE1 (spindle and centriole associated protein 1)
- ZNHIT2 (zinc finger HIT-type containing 2)
- DNAJB4 (DnaJ heat shock protein family (Hsp40) member B4)
- TAPBPL (TAP binding protein like)
- ZNRF4 (zinc and ring finger 4)
- BTF3P11 (basic transcription factor 3 pseudogene 11)
- PPP2R5D (protein phosphatase 2 regulatory subunit B'delta)
- ZSCAN16 (zinc finger and SCAN domain containing 16)
- XK (X-linked Kx blood group antigen, Kell and VPS13A binding protein)
- FZD9 (frizzled class receptor 9)
- TANC2 (tetratricopeptide repeat, ankyrin repeat and coiled-coil containing 2)
- ZNF787 (zinc finger protein 787)
- ZYX (zyxin)
- ZP2 (zona pellucida glycoprotein 2)
- CAPN10 (calpain 10)
- PSG3 (pregnancy specific beta-1-glycoprotein 3)
- PTMA (prothymosin alpha)
- SASH3 (SAM and SH3 domain containing 3)
- CPD (carboxypeptidase D)
- CALY (calcyon neuron specific vesicular protein)
- LOC145678
- ZNF79 (zinc finger protein 79)
- ZPBP (zona pellucida binding protein)
- NPDC1 (neural proliferation, differentiation and control 1)
- FBXO9 (F-box protein 9)
- ZNF839 (zinc finger protein 839)
- TRIM13 (tripartite motif containing 13)
- CEP76 (centrosomal protein 76)
- DCAF11 (DDB1 and CUL4 associated factor 11)
- PNLIPRP2 (pancreatic lipase related protein 2 (gene/pseudogene))
- ZNF84 (zinc finger protein 84)
- JMJD7 (jumonji domain containing 7)
- PPP1CA (protein phosphatase 1 catalytic subunit alpha)
- IL16 (interleukin 16)
- CTRB2 (chymotrypsinogen B2)
- ZRSR2 (zinc finger CCCH-type, RNA binding motif and serine/arginine rich 2)
- CRYGB (crystallin gamma B)
- IGF2BP2 (insulin like growth factor 2 mRNA binding protein 2)
- AK2 (adenylate kinase 2)
- NBR1 (NBR1 autophagy cargo receptor)
- NCR3 (natural cytotoxicity triggering receptor 3)
- GRIK1 (glutamate ionotropic receptor kainate type subunit 1)
- HUS1 (HUS1 checkpoint clamp component)
- MAP2K2 (mitogen-activated protein kinase kinase 2)
- RFC5 (replication factor C subunit 5)
- SIGLEC8 (sialic acid binding Ig like lectin 8)
- PTK2B (protein tyrosine kinase 2 beta)
- NR2F6 (nuclear receptor subfamily 2 group F member 6)
- RBM15B (RNA binding motif protein 15B)
- SNCA (synuclein alpha)
- APEH (acylaminoacyl-peptide hydrolase)
- IGHM (immunoglobulin heavy constant mu)
- RAMP2 (receptor activity modifying protein 2)
- ZNHIT6 (zinc finger HIT-type containing 6)
- ZNHIT3 (zinc finger HIT-type containing 3)
- ADCY2 (adenylate cyclase 2)

Down-regulated or lower (30):
- AQP1 (aquaporin 1 (Colton blood group))
- ARID5B (AT-rich interaction domain 5B)
- ARRB2 (arrestin beta 2)
- ATG3 (autophagy related 3)
- ATP7A (ATPase copper transporting alpha)
- BAX (BCL2 associated X, apoptosis regulator)
- BCLAF1 (BCL2 associated transcription factor 1)
- BRD4 (bromodomain containing 4)
- CACNB1 (calcium voltage-gated channel auxiliary subunit beta 1)
- CAPN1 (calpain 1)
- CEP85 (centrosomal protein 85)
- CHPF2 (chondroitin polymerizing factor 2)
- CLDN7 (claudin 7)
- EIF2S2 (eukaryotic translation initiation factor 2 subunit beta)
- EPB41L2 (erythrocyte membrane protein band 4.1 like 2)
- GOLGA1 (golgin A1)
- GRWD1 (glutamate rich WD repeat containing 1)
- HLA-DMA (major histocompatibility complex, class II, DM alpha)
- HTT (huntingtin)
- LHCGR (luteinizing hormone/choriogonadotropin receptor)
- LYN (LYN proto-oncogene, Src family tyrosine kinase)
- LYRM1 (LYR motif containing 1)
- NALF2 (NALCN channel auxiliary factor 2)
- PTPRF (protein tyrosine phosphatase receptor type F)
- PTPRK (protein tyrosine phosphatase receptor type K)
- RALGDS (ral guanine nucleotide dissociation stimulator)
- RGS2 (regulator of G protein signaling 2)
- VPS26C (VPS26 endosomal protein sorting factor C)
- XBP1 (X-box binding protein 1)
- ZNF451 (zinc finger protein 451)

Gene set: CPC004 HA1E 6H-ezetimibe-10.0
